Gene list: PFKM
Species: Homo sapiens
Database: Harmonizome dataset LINCS L1000 CMAP CRISPR Knockout Consensus Signatures
Description: phosphofructokinase, muscle. Three phosphofructokinase isozymes exist in humans: muscle, liver and platelet. These isozymes function as subunits of the mammalian tetramer phosphofructokinase, which catalyzes the phosphorylation of fructose-6-phosphate to fructose-1,6-bisphosphate. Tetramer composition varies depending on tissue type. This gene encodes the muscle-type isozyme. Mutations in this gene have been associated with glycogen storage disease type VII, also known as Tarui disease. Alternatively spliced transcript variants have been described.[provided by RefSeq, Nov 2009] (NCBI Entrez Gene Database, 5213)
Link: https://ncbi.nlm.nih.gov/gene/5213
Set type: gene perturbation
Association: gene-gene associations by differential expression of gene A following perturbation of gene B
Measurement: gene expression by L1000 assay

Increased expression (250):
CRYAB ENC1 WT1 FABP7 PCNA CLTB SOX9 EIF5A CXADR IGFBP2 KLK5 EFNB2 HMGCS1 KLK10 KHDRBS3 NEAT1 TMEM100 NPIPB3 SLC12A2 CCND2 SCRG1 PAPSS2 GSPT2 SPR ANXA3
OXTR CAST GPM6A RASSF2 BBOX1 CA2 SLC4A4 ST6GALNAC5 PUF60 EIF2S3 CX3CR1 IDH3B KLK11 INAVA PRKCA AUTS2 CCN2 COL11A1 NOP56 PNMA2 AKAP12 HDAC9 SYNM ECM1 DDX10
KLF6 RRAGD KRT19 PLEKHM1 DNAJA3 DEPP1 IRS2 CEACAM5 THBS2 RRBP1 PIN1 DSP TJP2 PNMA8A VCAM1 EPHA2 IGLL1 RND3 WDR1 JAG1 U2AF1 GATA6 CNOT4 ADGRE5 PANK2
MSMO1 DKK3 TLE1 PRUNE2 PLAAT3 GJA1 AEBP1 CYB5R2 PPP1R15A TLE4 FOXG1 CCNA2 SAMD4A KRT23 AHCY HSPA8 ALDH1A2 CTSV NEDD9 HSPA1A GPI JMJD6 STX3 FILIP1L CARHSP1
CHIC2 SNRPB VIM DNAJB1 ADAMTS1 DDRGK1 EDN1 ADM EEF1D RPS4Y1 IER5 ILK RCAN1 FOSL2 KARS1 SATB2 IMPDH2 COBL CNR1 MEN1 NFAT5 ENDOD1 H2BC5 TCTA NUTF2
TUBB2A ANKRD27 PLAT GSK3B RABGAP1L HERC5 GPRC5B TAGLN PDLIM2 RELB MYRF PIM1 OXSR1 PITX3 EIF3G CSNK2A1 TRIM29 SLC26A3 PRKD1 LGALS4 PMP2 ARHGDIB CDH2 CD1E LBH
LIPG MYBPC1 ATF3 CLDN3 DOK5 HBEGF TUFT1 LYPD1 ZYX MAGI2 OSTF1 PFKL HNRNPL FEZ1 RUBCNL GMDS SCEL NEO1 TMEM158 GPM6B ALOX5AP ATF4 ODC1 NSFL1C OSBPL10
NXN PELI1 CNTN1 UPP1 ABHD11 CXCR4 ITCH MAFF S100P TUBB4B MBOAT2 BCL2L1 EGR2 UBAP2 STT3A CDH17 AHSA1 RFTN1 LIF TUBB2B ROPN1B B4GALT5 PALLD BMP2 DUSP5
ACTG2 AHNAK2 LGALS9 IGF1R MID1 RSAD2 AK2 MAGED1 FHL1 PKIG SPRED2 PMM2 SP110 PLA2G4C TRIB2 WWC1 NEBL NR4A2 ITPA ALCAM BCHE KLK7 MACF1 CALML5 IL1RN
HSPH1 GARRE1 FZD5 MICAL2 TGFB2 KDM3A ACTN1 NUCLEOLIN PMP22 PHB1 RRP7A PTPRA DYNC1LI2 SNCA DSC2 PPA1 ATP10B SUPV3L1 ITPKB PRELP AKR1B1 DNAJC7 ZW10 PFDN6 ADO

Decreased expression (250):
AKR1C3, AKR1C2, KYNU, TBC1D9, AKR1C1, ALDH2, HOXC6, TXNDC9, TMT1A, FZD6, MDFIC, TES, ANPEP, DEPTOR, CA12, ESR1, JCHAIN, SEMA3C, ALDH1A1, CAV1, TBC1D31, GRB14, FBLN1, CPM, DCPH1,
TMEM14A, PWP1, THBD, ISCU, CSGALNACT1, MAP2K6, PALMD, ADI1, COL15A1, PAFAH1B1, ATF1, MECOM, BMI1, ZNF281, SLC30A1, ATP2A2, PLOD2, ARPC3, CREG1, CAV2, ASPH, TYMP, SUOX, SYNE3, FKBP11,
SUB1, OSBPL8, MRPL13, SIRT3, PLIN2, TRPS1, SAXO6, CDKN2C, PLPP3, DENND2D, NAT1, RAB21, BASP1, RGCC, CCL19, SCD, VAV3, PEX2, ECI2, CD27, PTGER3, CXCL9, FGG, TIMELESS, PTPN11,
MRPL42, GLIPR1, SERPINB3, MGLL, MTA1, SERPINA1, NPY1R, ABHD3, PLXNC1, FNDC3A, PRKAR2B, CIT, MIR22HG, PRDX3, HOXA5, APOBEC3B, CLPX, ITM2A, CDA, IFT81, NETO2, PCLAF, TWF1, ANP32E, RTN2,
MYL6B, CYP1B1, KRR1, COMMD3, SERPINB4, NINJ2, PDCD10, FAM234B, LRRFIP1, H1-0, BLTP3B, FASN, RFC5, KIF20A, PSMD10, POLR3B, ADAMDEC1, GNG11, XPOT, PCOLCE, CD48, DHTKD1, AZF1, TWIST1, HLTF,
GPR171, ASAH1, OLFM1, PPP1R2, ASF1A, ITGB3BP, UBR7, LPAR1, ITGAE, ID1, WFDC2, SEC62, CLEC2B, RUNX3, P2RX4, UPF3A, PGD, ATP13A3, PTER, CSAD, SEMA4A, GPN3, CKAP4, SH3BGRL, COL4A5,
FAM3C, CHD9, KLHL9, KANSL2, ITGB1BP1, ITPR1, SREBF1, NPTX2, WASHC3, PBX1, ST6GAL1, HGD, SPATS2, TNC, ST6GALNAC2, MYCBP2, DLK1, TBC1D15, USP13, MYCN, CP, NUSAP1, GLTP, DNAJB6, CD8A,
HMGB3, FZD10, HSPG2, KPNA3, NFYB, DCXR, IL27RA, SHTN1, IFI30, TMPO, TRIM8, CDK2AP1, MAOA, MED13L, UBE2N, FUCA1, EVI2A, ANKRD49, ACKR3, CAND1, ZBTB18, CRIP2, STOM, TPBG, TRIM13,
PIP4K2A, UBE3B, TSFM, TOB1, CYP2B6, PBK, ACACB, CEP57, CKAP2, TSPAN7, CDKN1C, NNMT, HIPK1, GCHFR, ACVR1B, CD200, GET1, CCDC59, GZMA, SNX7, DYNLT3, IL2RB, CASP8, OSMR, SERPINF1,
SERP1, ALB, CCR7, UQCRQ, APPBP2, TFF1, CXCL13, TNNT1, TMED2, HDGFL3, H2AZ2, SEPHS1, SERPINB1, PFDN5, LDLRAP1, USP48, LPAR6, DSE, LTA4H, CYTIP, APLP2, AGA, RBBP8, IDO1, PRIM1
